# CPC009 HCC515 6H-BRD-K51377689-10.0

Organism: Homo sapiens
Source: Enrichr library LINCS L1000 Chem Pert
Set type: genes differentially expressed after treatment with a drug or compound
Resource: https://clue.io/

Up-regulated or higher (51):
ATP2B2, KLHL21, DDR1, DEXI, IGHM, PHGDH, CHMP1B, CDHR1, SH3BP5, CLDN7, NR0B1, SYNGR3, ALDOB, CD84, AHSA1, FGA, ALX3, CEP97, POLD4, AKR1B1, LOC100499177, BCLAF1, CYP2A7, LYRM1, APOE,
SMC1A, HERC6, CD44, LOXL1, PMP22, HOMER2, ERGIC3, CGGBP1, ERAP1, CRBN, CNPY2, AQP1, APBB2, ESR1, PROS1, CDH15, TMEM258, UTP14A, UTP25, ZNF586, KCNJ12, HSPH1, MELK, EPS8, PTK2B,
ERLIN1

Down-regulated or lower (72):
KLHL26, ITPR1, APMAP, H2BC8, APRT, ATAD2, NRTN, ANO3, RAB3GAP2, TMEM230, COPS7B, FZD9, KCNN4, HLA-DRA, AFF1, DCAF11, ASAP2, CLEC1B, MAP2K2, DNAJC6, CDC14A, BCL6, ALDOA, ENPP1, HSPA1L,
ZNF862, CNOT4, PRR14, ALDH7A1, NR4A3, AKAP13, ZNF821, ATP2B1, AAK1, COL4A3, RRN3, NPY, DDR2, ALDH4A1, IFNW1, ARID1A, BTF3P11, PMS2P1, CLN3, IL22RA1, NPAS1, DTX2, CDC14B, PTGDR, NAV2,
ARHGAP11A, GPR85, ALDH9A1, B9D2, CASP10, ATP6V0A1, AP1S1, DNMT1, NEU2, SFRP1, AKR1C1, TP53BP1, COPZ1, NRSN2, ENTREP3, ADCY9, GRIK1, GFAP, CXCR5, ACAA2, CBFA2T2, KAT2B
